Organism: Homo sapiens
Source: Enrichr library LINCS L1000 Chem Pert
Set type: genes differentially expressed after treatment with a drug or compound
Resource: https://clue.io/

Up-regulated or higher (59):
- ABCA1 (ATP binding cassette subfamily A member 1)
- ACTL7A (actin like 7A)
- ADRA1A (adrenoceptor alpha 1A)
- AFF1 (ALF transcription elongation factor 1)
- AGPAT2 (1-acylglycerol-3-phosphate O-acyltransferase 2)
- ALDOB (aldolase, fructose-bisphosphate B)
- AMOT (angiomotin)
- AMPD1 (adenosine monophosphate deaminase 1)
- AMT (aminomethyltransferase)
- AMZ2 (archaelysin family metallopeptidase 2)
- ARHGAP25 (Rho GTPase activating protein 25)
- ARL4C (ARF like GTPase 4C)
- ATP5MJ (ATP synthase membrane subunit j)
- AURKA (aurora kinase A)
- BABAM2 (BRISC and BRCA1 A complex member 2)
- BBX (BBX high mobility group box domain containing)
- CALCRL (calcitonin receptor like receptor)
- CDK10 (cyclin dependent kinase 10)
- CEP57 (centrosomal protein 57)
- CEP97 (centrosomal protein 97)
- CLDN7 (claudin 7)
- CYP2R1 (cytochrome P450 family 2 subfamily R member 1)
- DDX60 (DExD/H-box helicase 60)
- DHRS12 (dehydrogenase/reductase 12)
- DTNA (dystrobrevin alpha)
- DUSP1 (dual specificity phosphatase 1)
- DYNLL1 (dynein light chain LC8-type 1)
- ECEL1 (endothelin converting enzyme like 1)
- FAM114A2 (family with sequence similarity 114 member A2)
- FBL (fibrillarin rRNA 2'-O-methyltransferase)
- FDPS (farnesyl diphosphate synthase)
- FN1 (fibronectin 1)
- GAR1 (GAR1 ribonucleoprotein)
- GYG2 (glycogenin 2)
- HAVCR1 (hepatitis A virus cellular receptor 1)
- HLA-B (major histocompatibility complex, class I, B)
- HSPH1 (heat shock protein family H (Hsp110) member 1)
- HTRA1 (HtrA serine peptidase 1)
- IGFBP1 (insulin like growth factor binding protein 1)
- IGHM (immunoglobulin heavy constant mu)
- IL16 (interleukin 16)
- KNL1 (kinetochore scaffold 1)
- MAP2K2 (mitogen-activated protein kinase kinase 2)
- MEIS3P1 (Meis homeobox 3 pseudogene 1)
- MELK (maternal embryonic leucine zipper kinase)
- MIF (macrophage migration inhibitory factor)
- MT1G (metallothionein 1G)
- MTMR7 (myotubularin related protein 7)
- NARS1 (asparaginyl-tRNA synthetase 1)
- NBR1 (NBR1 autophagy cargo receptor)
- NCR3 (natural cytotoxicity triggering receptor 3)
- NR0B2 (nuclear receptor subfamily 0 group B member 2)
- POLD4 (DNA polymerase delta 4, accessory subunit)
- PPIG (peptidylprolyl isomerase G)
- PTK2B (protein tyrosine kinase 2 beta)
- RETREG2 (reticulophagy regulator family member 2)
- SYNGR3 (synaptogyrin 3)
- VCAN (versican)
- XK (X-linked Kx blood group antigen, Kell and VPS13A binding protein)

Down-regulated or lower (61):
ABCA5 ABCA6 ADRB3 ALCAM ALOX5AP AOX1 AP2B1 APOC4 ARID4B ARID5B ARPP19 ASGR2 ASPH ATP6V1C1 BATF BMP3 BRCA2 C11orf71 CARD8 CD3E CPEB1 CPOX CREB1 CREB3L1 CTSE
CYP2A7 DCAF7 DDX27 DHRS9 DUSP7 ENOSF1 ENTPD4 EPOR FAIM FFAR2 HUNK HUS1 IFT122 IPO5 IPO9 JADE2 KDELR2 KRT31 MTCL1 MVB12B NFIB NPHP4 NRF1 NRXN2 NUS1P3
P2RY2 PIP4K2A PSG3 RECK SHC1 SMIM7 TSKU WSB1 ZNF768 ZNF821 ZNF862

Gene list: CPC007 HA1E 6H-fu jmbii105b-10.0
